Organism: Homo sapiens
Source: Enrichr library Gene Perturbations from GEO
Set type: genes differentially expressed after knockdown, knockout, mutation or overexpression of the named gene
Resource: http://www.ncbi.nlm.nih.gov/geo/

Up-regulated or higher (365):
RAC1, SPC25, KCNB1, RAB38, CASP7, EIF2AK3, DARS2, STRA13, TUBB6, WDR41, DONSON, EPB41L2, LOC150776, SFN, CDK1, ERCC6L, CMTM6, CDK2, GINS1, H4C3, NUPR1, TUBA1C, FAM114A1, DTYMK, CDC6,
NNMT, SPAG5, TMSB15B, TSPAN4, GPSM2, CXCL1, TMEM267, CKAP4, HSD17B2, SOAT1, RNASE4, JAM3, CDKN2C, S100A2, ECT2, PRPS2, CRYBG1, PHGDH, TACC3, ITGA6, IL1A, KIF23, SERPINB7, MCM2, RPL39L,
LTBP1, KNTC1, MLEC, SMCO4, HJURP, FANCG, TMEM97, DEK, SMTN, CXCL2, TPX2, KIF18B, MCM10, PSAT1, NUP43, CALU, TUBA1B, SRPX, WNT5A, NSD2, SPOCK1, FN1, SLC35B1, CD59, GGH,
FAM222B, LIG1, HMGA2, AURKA, PAK1, PCLAF, ADH5, RRM2, DNAJB6, ACSL4, NCAPH, POLQ, LSM4, CREB3L2, FABP5, YWHAH, FIRRM, ZBED2, PTX3, MCM7, TTK, TK1, HGSNAT, ORC6, MTMR6,
MCM6, APP, FEN1, CDT1, RBL1, IGFBP3, DEPDC1, BLM, MT1F, HMGB3, MDFIC, GINS2, CKS2, NDC80, CCNF, DEGS1, KIF18A, MAD2L1, HMMR, H2AZ1, POPDC3, ANPEP, CENPI, DHFR, CCNB1,
RFC2, HELLS, FUT8, CTNNB1, ORC1, DPYSL2, CENPE, FYCO1, SLK, ITGB3BP, UBE2S, PTTG1, KIF22, CKAP2, SMS, GINS4, CLCA2, TWSG1, TMSB4X, SYPL1, MYBL1, FZD2, TGFB1I1, FADS1, CXCL8,
FANCI, REEP4, DUT, MCM5, SHCBP1, FSTL1, CA12, SLC16A1, KIF11, KIFC1, CENPN, RHOQ, PCNA, WASF1, DDB2, AMD1, DTL, LSM2, GLIPR1, NT5E, CCNA2, RBBP7, LOC100505584, BACE1, RTEL1,
CDC45, KCNJ15, MCM4, HAT1, CYB5B, SNRPB2, RMI1, FBN2, FANCL, TMEM45A, KIF14, IGFBP7, RFC3, NUSAP1, BIRC5, ATP10D, KIF4A, SLC5A3, PLAAT3, MKI67, CENPU, CEP55, CCNB2, NCAPG, PLK1,
APOLD1, PSRC1, RRM1, SMC2, POLE2, BRCA2, OPA1, ZNF271P, FLRT2, QKI, KIF20A, PEG10, IMPA2, UBE2C, KIF15, TUBB4B, PKMYT1, RRAS2, MPHOSPH9, RRAS, FKBP9, NCAPD2, JPT2, UBE2E3, CCNG1,
ZWILCH, RFC4, ASF1B, PLK4, RHOG, EMC9, MLH1, EMP2, TTPAL, CDC20, TUBB, LMNB1, APLP2, TUBB3, SKA1, CDCA3, NUP107, FAHD2A, CKS1B, TAGLN, PLSCR4, PTTG3P, TMPO, VIM, KRT14,
EXO1, KCTD14, MAP3K4, PCK2, CSRP2, CIT, VKORC1, FBXO5, LHFPL6, MYBL2, DNMT1, TROAP, PRC1, CENPQ, GNG12, PLA2G4A, MEA1, RAD51AP1, PGM1, LGALS1, ZNF204P, CENPA, POLD1, MOB1A, NEK2,
RACGAP1, SLC43A3, CIB1, CDC25C, USP1, ASPM, BUB1B, PARPBP, AIDA, SLC35D1, PIMREG, PLP2, NCAPG2, RPA1, CAVIN3, CENPS, HTRA1, RAF1, PRIM1, HAUS4, CTNNAL1, FLOT2, TOP2A, TMCO1, AURKB,
PLOD2, DYNLT3, ATAD2, TIMP1, NEMP1, RFC5, UNG, DLGAP5, TRIP13, MANF, APOBEC3B, HMGB2, MCM3, MELK, TMEM106C, ERVMER34-1, ZWINT, CENPM, CDC7, GAS1, GTSE1, KPNA2, CDKN3, DSN1, CENPF,
SMC4, NEDD4, CHEK1, CDCA8, WIPI1, BARD1, MBNL1, SGCE, STIL, LAMC1, EXOSC8, LMNB2, THOC6, EMP3, EML1, RPA3, VANGL1, TOM1L1, SLC7A11, CXCL3, HS3ST3A1, NFIB, ESPL1, FOXM1, DBF4,
SATB1, SPDL1, MDC1, FAM111A, RNASEH2A, CLNS1A, KIF2C, OIP5, ALDH3A1, CADPS2, KDELR3, PBK, KIF20B, BNIP3L, SERPINE2

Down-regulated or lower (235):
ABCA12, ABCA5, ACOX3, ACSF2, ACTR3B, ACYP2, AKTIP, ALDH1A3, ALDH3B2, AMOTL2, ANKRD46, AOC1, AP1M2, ARID5B, ARL5A, ATP6V1G1, AUH, B3GNT2, B4GALT5, BAG1, BBLN, BBOX1, BCAS2, BCL6, BHLHE41,
BIRC3, BLNK, BMP2, BTBD3, C2CD2, C3, C6orf120, CA2, CAMK2G, CAMK2N1, CASP4, CCDC69, CCND1, CCNL2, CD14, CD24, CD36, CDR2L, CFI, CHCHD7, CITED2, CKMT1A, CLDN4, CLDN7, CLEC7A,
CLIC3, CLMN, COQ10B, CORO1A, CTSD, CYP4B1, DDAH1, DNAJA2, DNAJB14, DNAJC12, DPP3, DSG3, DUSP10, DUSP4, EFNA1, EGR3, ELF3, ENTPD4, EPB41L4A, EPHA2, F3, FBXW11, FERMT2, FOS, FOXA1,
FXYD3, GBP1, GBP2, GDPD3, GLUL, GPNMB, GPR137B, GPRC5A, GRINA, GSE1, H1-2, H2AC18, H2AC25, H2AC6, H2BC12, H2BC12L, H2BC21, H2BC4, H2BC5, H2BC6, HACD2, HCAR3, HERC6, HOXA1, HOXA5,
HOXA9, HPS5, HPSE, ID2, IFI27, IFI44L, IFI6, IFIT5, IFITM2, INPP4B, IRF1, ISG15, ITGB2, KIAA0513, KIF13B, KIF1B, KLK7, KRT10, KRT15, KRT23, LCN2, LIN7B, LXN, MAP2K4, MAPK6,
MATCAP2, METRN, MFSD6, MMP7, MOAP1, MOSPD1, MREG, MRPS17, MRS2, MSRB1, MUC1, NAGK, NARS2, NCOA3, NEBL, NECAB3, NEDD9, NEK7, NKAPD1, NME5, NMNAT2, NT5C2, NUP58, OAS1, OLFML3,
OR7E14P, P4HTM, PADI2, PCDHA1, PCYOX1L, PITPNA, PLAAT4, PLAC8, PLAUR, PLK2, POGLUT1, PPIP5K2, PPL, PPP3CB, PRR15L, PSCA, PSD3, PSMB10, PTK2, PTPN13, PUDP, RAB11FIP1, RAB25, RABGGTB, RARRES1,
RIPK4, RIT1, RNF39, RNF44, RTP4, S100A7, S100A9, S100P, SAA2, SAA4, SAMD9, SCEL, SEC61A2, SELENOP, SERPINB1, SESN1, SGPP1, SH3YL1, SIRT7, SLC16A4, SLC16A5, SLC29A3, SLC35D2, SLC67A1, SLC6A14,
SOWAHC, SPINT1, SPRING1, SPRR1A, SPRR1B, SPRR2B, SPTSSA, ST6GALNAC5, STK39, STX12, SULT1B1, SULT1E1, SULT2B1, SYK, TACC2, TIGAR, TM7SF2, TMEM126B, TMEM33, TNFSF10, TNS3, TRIB1, TRIM22, TRIM31, TTC9,
TUSC2, UBE2H, UGCG, UNC93B1, USP46, UTP3, VTI1B, WNT4, ZMAT3, ZNF750

Gene list: SYK KD human GSE16200 sample 468
Study: GSE16200
